# CPC014 HEPG2 6H-hy-70044-10.0

Organism: Homo sapiens
Source: Enrichr library LINCS L1000 Chem Pert
Set type: genes differentially expressed after treatment with a drug or compound
Resource: https://clue.io/

Up-regulated or higher (56):
ABR ADAP1 ADH5 AGL ALOX5AP ANAPC5 API5 ARHGEF18 ASB4 ASCL1 ASPN ATP6V0A1 ATXN10 AZGP1 BRD3OS CAPN9 CAPNS1 CBFA2T2 CD40 CDK5R1 CLCN7 COLGALT2 CTRB2 DLGAP4 EPHA3
FN1 HBS1L IGHM KLHL26 KLK13 KRT19P2 KRT5 LAMA2 LARP1 LOC440434 MVB12B NAP1L1 NAXD NR4A2 NRSN2 NRTN OR10J1 OSBPL7 PREPL PRNP PTMA PVR STK39 SYTL2 TAX1BP1
TCF21 TFDP2 UCP3 XIST ZNF821 ZNF83

Down-regulated or lower (44):
- ABCA5 (ATP binding cassette subfamily A member 5)
- ACTN4 (actinin alpha 4)
- ADGRB1 (adhesion G protein-coupled receptor B1)
- ADGRB3 (adhesion G protein-coupled receptor B3)
- AGFG2 (ArfGAP with FG repeats 2)
- ALX3 (ALX homeobox 3)
- ANK1 (ankyrin 1)
- ANKRD36BP2 (ankyrin repeat domain 36B pseudogene 2)
- ARHGAP15 (Rho GTPase activating protein 15)
- ARTN (artemin)
- ASGR2 (asialoglycoprotein receptor 2)
- ASMT (acetylserotonin O-methyltransferase)
- ATP6V1D (ATPase H+ transporting V1 subunit D)
- BAHD1 (bromo adjacent homology domain containing 1)
- CACNA1I (calcium voltage-gated channel subunit alpha1 I)
- CAPRIN2 (caprin family member 2)
- CASKIN2 (CASK interacting protein 2)
- CASP3 (caspase 3)
- CD1B (CD1b molecule)
- CLDN7 (claudin 7)
- COL11A2 (collagen type XI alpha 2 chain)
- COPZ2 (coat protein complex I subunit zeta 2)
- DNAH17 (dynein axonemal heavy chain 17)
- ELK4 (ETS transcription factor ELK4)
- EPRS1 (glutamyl-prolyl-tRNA synthetase 1)
- EVA1B (eva-1 homolog B)
- EXTL1 (exostosin like glycosyltransferase 1)
- FAM163A (family with sequence similarity 163 member A)
- FPGT (fucose-1-phosphate guanylyltransferase)
- GABRA4 (gamma-aminobutyric acid type A receptor subunit alpha4)
- GABRR2 (gamma-aminobutyric acid type A receptor subunit rho2)
- HLA-DMA (major histocompatibility complex, class II, DM alpha)
- LINC01565 (long independently transcribed non-coding RNA 1565)
- MBOAT7 (membrane bound acylglycerophosphatidylinositol O-acyltransferase MBOAT7)
- MISP (mitotic spindle positioning)
- NCK2 (NCK adaptor protein 2)
- PDE4DIP (phosphodiesterase 4D interacting protein)
- RAB11B (RAB11B, member RAS oncogene family)
- REX1BD (required for excision 1-B domain containing)
- SCP2 (sterol carrier protein 2)
- SGCB (sarcoglycan beta)
- SH3BP5 (SH3 domain binding protein 5)
- SLC5A6 (solute carrier family 5 member 6)
- UBE3C (ubiquitin protein ligase E3C)
